Gene list: LJP009 HT29 24H-JNK-IN-5A-0.37
Species: Homo sapiens
Database: Enrichr library LINCS L1000 Chem Pert
Set type: genes differentially expressed after treatment with a drug or compound
Resource: https://clue.io/

Up-regulated or higher (61):
- AMMECR1 (AMMECR nuclear protein 1)
- AURKA (aurora kinase A)
- AXL (AXL receptor tyrosine kinase)
- BAG2 (BAG cochaperone 2)
- BEX1 (brain expressed X-linked 1)
- C6orf62 (chromosome 6 open reading frame 62)
- CCN1 (cellular communication network factor 1)
- CDH3 (cadherin 3)
- CEBPD (CCAAT enhancer binding protein delta)
- CNN3 (calponin 3)
- COL18A1 (collagen type XVIII alpha 1 chain)
- CXCL14 (C-X-C motif chemokine ligand 14)
- DDX10 (DEAD-box helicase 10)
- DENND1A (DENN domain containing 1A)
- DHCR24 (24-dehydrocholesterol reductase)
- DLC1 (DLC1 Rho GTPase activating protein)
- ETF1 (eukaryotic translation termination factor 1)
- FHL2 (four and a half LIM domains 2)
- FOS (Fos proto-oncogene, AP-1 transcription factor subunit)
- FOSL1 (FOS like 1, AP-1 transcription factor subunit)
- FSTL1 (follistatin like 1)
- GABBR2 (gamma-aminobutyric acid type B receptor subunit 2)
- GALNT2 (polypeptide N-acetylgalactosaminyltransferase 2)
- HSPB8 (heat shock protein family B (small) member 8)
- IFITM2 (interferon induced transmembrane protein 2)
- IFITM3 (interferon induced transmembrane protein 3)
- IGHM (immunoglobulin heavy constant mu)
- JCHAIN (joining chain of multimeric IgA and IgM)
- KIF14 (kinesin family member 14)
- KIF20A (kinesin family member 20A)
- KLK7 (kallikrein related peptidase 7)
- KRT5 (keratin 5)
- MACF1 (microtubule actin crosslinking factor 1)
- NELL2 (neural EGFL like 2)
- NPTX2 (neuronal pentraxin 2)
- NR1H2 (nuclear receptor subfamily 1 group H member 2)
- NTS (neurotensin)
- P3H2 (prolyl 3-hydroxylase 2)
- PAWR (pro-apoptotic WT1 regulator)
- PCSK6 (proprotein convertase subtilisin/kexin type 6)
- PDIA5 (protein disulfide isomerase family A member 5)
- PHLDA1 (pleckstrin homology like domain family A member 1)
- PLAC8 (placenta associated 8)
- PLS3 (plastin 3)
- PRDX2 (peroxiredoxin 2)
- RGCC (regulator of cell cycle)
- RRS1 (regulator of ribosome synthesis 1)
- SATB2 (SATB homeobox 2)
- SEC62 (SEC62 preprotein translocation factor)
- SERPINA1 (serpin family A member 1)
- SLC39A8 (solute carrier family 39 member 8)
- SPARC (secreted protein acidic and cysteine rich)
- STAR (steroidogenic acute regulatory protein)
- STOM (stomatin)
- SYBU (syntabulin)
- TAOK3 (TAO kinase 3)
- TFF1 (trefoil factor 1)
- THBS1 (thrombospondin 1)
- THBS4 (thrombospondin 4)
- TIMP1 (TIMP metallopeptidase inhibitor 1)
- VDAC1 (voltage dependent anion channel 1)

Down-regulated or lower (66):
- ABCG2 (ATP binding cassette subfamily G member 2 (JR blood group))
- ADGRE5 (adhesion G protein-coupled receptor E5)
- AKR1B10 (aldo-keto reductase family 1 member B10)
- AKR1C3 (aldo-keto reductase family 1 member C3)
- ALDH1A1 (aldehyde dehydrogenase 1 family member A1)
- ANK3 (ankyrin 3)
- ATP1B1 (ATPase Na+/K+ transporting subunit beta 1)
- BIN1 (bridging integrator 1)
- BTBD3 (BTB domain containing 3)
- CCNG2 (cyclin G2)
- CD24 (CD24 molecule)
- CD58 (CD58 molecule)
- CDK1 (cyclin dependent kinase 1)
- CLTA (clathrin light chain A)
- CTSK (cathepsin K)
- CXCL5 (C-X-C motif chemokine ligand 5)
- CXCL8 (C-X-C motif chemokine ligand 8)
- DNAJB1 (DnaJ heat shock protein family (Hsp40) member B1)
- DUSP6 (dual specificity phosphatase 6)
- EFNB2 (ephrin B2)
- FABP7 (fatty acid binding protein 7)
- FOXG1 (forkhead box G1)
- FOXJ3 (forkhead box J3)
- H2AX (H2A.X variant histone)
- HAPLN1 (hyaluronan and proteoglycan link protein 1)
- HBB (hemoglobin subunit beta)
- HILPDA (hypoxia inducible lipid droplet associated)
- HMGB2 (high mobility group box 2)
- HMOX1 (heme oxygenase 1)
- HSPA1A (heat shock protein family A (Hsp70) member 1A)
- HSPA6 (heat shock protein family A (Hsp70) member 6)
- LOC100505650
- LOC339290
- LTF (lactotransferrin)
- MAPK1 (mitogen-activated protein kinase 1)
- MDK (midkine)
- MELK (maternal embryonic leucine zipper kinase)
- MTHFD2 (methylenetetrahydrofolate dehydrogenase (NADP+ dependent) 2, methenyltetrahydrofolate cyclohydrolase)
- NEDD9 (neural precursor cell expressed, developmentally down-regulated 9)
- NFKBIA (NFKB inhibitor alpha)
- NUSAP1 (nucleolar and spindle associated protein 1)
- PCLAF (PCNA clamp associated factor)
- PEG10 (paternally expressed 10)
- PRKCD (protein kinase C delta)
- QPCT (glutaminyl-peptide cyclotransferase)
- RFC2 (replication factor C subunit 2)
- RGS2 (regulator of G protein signaling 2)
- RNMT (RNA guanine-7 methyltransferase)
- RPS4Y1 (ribosomal protein S4 Y-linked 1)
- RRM2 (ribonucleotide reductase regulatory subunit M2)
- S100A8 (S100 calcium binding protein A8)
- SOX4 (SRY-box transcription factor 4)
- TFPI2 (tissue factor pathway inhibitor 2)
- TMED10 (transmembrane p24 trafficking protein 10)
- TMEM97 (transmembrane protein 97)
- TNFAIP2 (TNF alpha induced protein 2)
- TOMM70 (translocase of outer mitochondrial membrane 70)
- TOP2A (DNA topoisomerase II alpha)
- TYMS (thymidylate synthetase)
- UBE2A (ubiquitin conjugating enzyme E2 A)
- UBE2C (ubiquitin conjugating enzyme E2 C)
- UCP2 (uncoupling protein 2)
- UGT2B28 (UDP glucuronosyltransferase family 2 member B28)
- VCAM1 (vascular cell adhesion molecule 1)
- WEE1 (WEE1 G2 checkpoint kinase)
- ZWINT (ZW10 interacting kinetochore protein)
